# CPC018 A549 6H-isorotenone-10.0

Organism: Homo sapiens
Source: Enrichr library LINCS L1000 Chem Pert
Set type: genes differentially expressed after treatment with a drug or compound
Resource: https://clue.io/

Up-regulated or higher (59):
ACO2, ADGRG1, ADH5, ALDH7A1, ALMS1, ALPK1, APEH, APMAP, ASRGL1, ATXN1, BMP15, BTF3P11, C11orf71, C2CD5, CDC14B, CLCNKB, CLN8, COCH, COPS7B, CROCCP3, CRYZ, CYP2A7P1, DCAF11, DLEC1, DR1,
DTX2, FBXO9, FGF14, GJB3, HLA-DRA, HUS1, IER3IP1, IL16, IL1R1, IL27RA, ITGA2, ITGA8, KIF20A, NAP1L1, NAV2, NFKBIE, NHLRC2, NPHP4, NTRK2, PKLR, PLXNB2, POLB, PPP1R7, PRCP, PRDM2,
RABGAP1L, SLC5A6, SRPK1, SRPRB, TBC1D31, TMEM230, TRIM13, TRPM3, ZNF862

Down-regulated or lower (27):
DNPH1 ATF4 ACSL5 COLEC11 C6orf62 KAZN ELAC2 MELK DPYD GLRX DPY19L2P2 KNOP1 MBNL1 PTPN6 DTL ITCH DEXI HSPH1 ASS1 P4HTM FUT6 RSRP1 ADGRB3 AAK1 CD93
NMT1 DNAH3
